Tubulin inhibitor 6_hTERT-HPNE
Homo sapiens, Harmonizome dataset Tahoe Therapeutics Tahoe 100M Perturbation Atlas

Tubulin inhibitor 6 perturbation in hTERT-HPNE cell line (Tahoe Therapeutics)

Set type: drug perturbation
Association: gene-drug perturbation associations by differential expression of gene following drug perturbation
Measurement: gene expression by RNA-seq

Increased expression (100):
- STC1 (stanniocalcin 1)
- JARID2 (jumonji and AT-rich interaction domain containing 2)
- MYO10 (myosin X)
- FN1 (fibronectin 1)
- MYH9 (myosin heavy chain 9)
- HMGA2 (high mobility group AT-hook 2)
- RUNX1 (RUNX family transcription factor 1)
- MMAB (metabolism of cobalamin associated B)
- HIVEP2 (HIVEP zinc finger 2)
- ELL2 (elongation factor for RNA polymerase II 2)
- SGIP1 (SH3GL interacting endocytic adaptor 1)
- BNIP3L (BCL2 interacting protein 3 like)
- PABPC1 (poly(A) binding protein cytoplasmic 1)
- CD44 (CD44 molecule (IN blood group))
- ACTG1 (actin gamma 1)
- P4HB (prolyl 4-hydroxylase subunit beta)
- FNDC3A (fibronectin type III domain containing 3A)
- KCNMA1 (potassium calcium-activated channel subfamily M alpha 1)
- SOD2 (superoxide dismutase 2)
- FNDC3B (fibronectin type III domain containing 3B)
- TRIO (trio Rho guanine nucleotide exchange factor)
- FMNL2 (formin like 2)
- PALM2AKAP2 (PALM2 and AKAP2 fusion)
- SPAG9 (sperm associated antigen 9)
- ITGA2 (integrin subunit alpha 2)
- INHBA (inhibin subunit beta A)
- SLC2A3 (solute carrier family 2 member 3)
- ZSWIM6 (zinc finger SWIM-type containing 6)
- FAM13A (family with sequence similarity 13 member A)
- NR3C1 (nuclear receptor subfamily 3 group C member 1)
- AKAP12 (A-kinase anchoring protein 12)
- PCBP2 (poly(rC) binding protein 2)
- MAP4K4 (mitogen-activated protein kinase kinase kinase kinase 4)
- ITGB1 (integrin subunit beta 1)
- GBE1 (1,4-alpha-glucan branching enzyme 1)
- NAV2 (neuron navigator 2)
- ETS1 (ETS proto-oncogene 1, transcription factor)
- CXCL8 (C-X-C motif chemokine ligand 8)
- NOTCH2 (notch receptor 2)
- NAV1 (neuron navigator 1)
- RASA2 (RAS p21 protein activator 2)
- STAT3 (signal transducer and activator of transcription 3)
- EEF2 (eukaryotic translation elongation factor 2)
- EXT1 (exostosin glycosyltransferase 1)
- SLC2A13 (solute carrier family 2 member 13)
- EEF1A1 (eukaryotic translation elongation factor 1 alpha 1)
- ATP13A3 (ATPase 13A3)
- ATP1B3 (ATPase Na+/K+ transporting subunit beta 3)
- DST (dystonin)
- LOX (lysyl oxidase)
- PPP1R15A (protein phosphatase 1 regulatory subunit 15A)
- VEGFA (vascular endothelial growth factor A)
- HNRNPA1 (heterogeneous nuclear ribonucleoprotein A1)
- UBA6 (ubiquitin like modifier activating enzyme 6)
- HSP90AB1 (heat shock protein 90 alpha family class B member 1)
- P4HA1 (prolyl 4-hydroxylase subunit alpha 1)
- ATP2B1 (ATPase plasma membrane Ca2+ transporting 1)
- OGA (O-GlcNAcase)
- LDHA (lactate dehydrogenase A)
- ARRDC3 (arrestin domain containing 3)
- MSN (moesin)
- ZNF292 (zinc finger protein 292)
- MAGI2 (membrane associated guanylate kinase, WW and PDZ domain containing 2)
- PRELID2 (PRELI domain containing 2)
- NPM1 (nucleophosmin 1)
- SETD5 (SET domain containing 5)
- PJA2 (praja ring finger ubiquitin ligase 2)
- TTC3 (tetratricopeptide repeat domain 3)
- MCL1 (MCL1 apoptosis regulator, BCL2 family member)
- ASPH (aspartate beta-hydroxylase)
- TPM3 (tropomyosin 3)
- COL4A1 (collagen type IV alpha 1 chain)
- SEPTIN9 (septin 9)
- APP (amyloid beta precursor protein)
- CREB3L2 (cAMP responsive element binding protein 3 like 2)
- DSCAM (DS cell adhesion molecule)
- PRKAR1A (protein kinase cAMP-dependent type I regulatory subunit alpha)
- PICALM (phosphatidylinositol binding clathrin assembly protein)
- NR4A3 (nuclear receptor subfamily 4 group A member 3)
- STC2 (stanniocalcin 2)
- ZNF638 (zinc finger protein 638)
- SIPA1L1 (signal induced proliferation associated 1 like 1)
- SNX9 (sorting nexin 9)
- ARIH1 (ariadne RBR E3 ubiquitin protein ligase 1)
- NAMPT (nicotinamide phosphoribosyltransferase)
- ZBTB38 (zinc finger and BTB domain containing 38)
- SEC24D (SEC24 homolog D, COPII component)
- COPA (coat protein complex I subunit alpha)
- HDAC9 (histone deacetylase 9)
- CALU (calumenin)
- LIMS1 (LIM zinc finger domain containing 1)
- SAMD4A (sterile alpha motif domain containing 4A)
- GOLGB1 (golgin B1)
- B2M (beta-2-microglobulin)
- GOLGA4 (golgin A4)
- EIF4A2 (eukaryotic translation initiation factor 4A2)
- ANKRD12 (ankyrin repeat domain 12)
- AKAP9 (A-kinase anchoring protein 9)
- KDM4C (lysine demethylase 4C)
- SMAD3 (SMAD family member 3)

Decreased expression (100):
- VIM (vimentin)
- PRKG1 (protein kinase cGMP-dependent 1)
- COL1A1 (collagen type I alpha 1 chain)
- HSPA5 (heat shock protein family A (Hsp70) member 5)
- NALF1 (NALCN channel auxiliary factor 1)
- TPT1 (tumor protein, translationally-controlled 1)
- TMSB10 (thymosin beta 10)
- OXR1 (oxidation resistance 1)
- ADGRB3 (adhesion G protein-coupled receptor B3)
- CDH13 (cadherin 13)
- ADAMTS12 (ADAM metallopeptidase with thrombospondin type 1 motif 12)
- TFPI2 (tissue factor pathway inhibitor 2)
- RPL35A (ribosomal protein L35a)
- ABI3BP (ABI family member 3 binding protein)
- PRSS23 (serine protease 23)
- PTMA (prothymosin alpha)
- PAPPA (pappalysin 1)
- RPS24 (ribosomal protein S24)
- RPL37A (ribosomal protein L37a)
- PRRX1 (paired related homeobox 1)
- IGF2 (insulin like growth factor 2)
- KIAA1549L (KIAA1549 like)
- RPL34 (ribosomal protein L34)
- CAVIN1 (caveolae associated protein 1)
- FTL (ferritin light chain)
- UACA (uveal autoantigen with coiled-coil domains and ankyrin repeats)
- TIMP1 (TIMP metallopeptidase inhibitor 1)
- RPS13 (ribosomal protein S13)
- SLC8A1 (solute carrier family 8 member A1)
- NCKAP5 (NCK associated protein 5)
- SEMA5A (semaphorin 5A)
- CCDC102B (coiled-coil domain containing 102B)
- SPARC (secreted protein acidic and cysteine rich)
- TMEM158 (transmembrane protein 158)
- RPS8 (ribosomal protein S8)
- RPLP2 (ribosomal protein lateral stalk subunit P2)
- DLC1 (DLC1 Rho GTPase activating protein)
- HLA-B (major histocompatibility complex, class I, B)
- PDE3A (phosphodiesterase 3A)
- SAMD3 (sterile alpha motif domain containing 3)
- RPS25 (ribosomal protein S25)
- CAV1 (caveolin 1)
- RPL9 (ribosomal protein L9)
- RPS19 (ribosomal protein S19)
- WSB1 (WD repeat and SOCS box containing 1)
- RPLP1 (ribosomal protein lateral stalk subunit P1)
- RPS3 (ribosomal protein S3)
- RPL28 (ribosomal protein L28)
- RPS12 (ribosomal protein S12)
- PDE4D (phosphodiesterase 4D)
- RPL12 (ribosomal protein L12)
- ZEB1 (zinc finger E-box binding homeobox 1)
- RPS27A (ribosomal protein S27a)
- EMP1 (epithelial membrane protein 1)
- S100A6 (S100 calcium binding protein A6)
- TCEAL9 (transcription elongation factor A like 9)
- DIAPH2 (diaphanous related formin 2)
- GLIS3 (GLIS family zinc finger 3)
- APBB2 (amyloid beta precursor protein binding family B member 2)
- CCND1 (cyclin D1)
- RPL11 (ribosomal protein L11)
- PSD3 (pleckstrin and Sec7 domain containing 3)
- FRMD4A (FERM domain containing 4A)
- SCD (stearoyl-CoA desaturase)
- AFF3 (ALF transcription elongation factor 3)
- RPL26 (ribosomal protein L26)
- RPS14 (ribosomal protein S14)
- RPL8 (ribosomal protein L8)
- ANXA2 (annexin A2)
- RPS23 (ribosomal protein S23)
- RPL31 (ribosomal protein L31)
- COL6A3 (collagen type VI alpha 3 chain)
- S100A10 (S100 calcium binding protein A10)
- RPL38 (ribosomal protein L38)
- GREM1 (gremlin 1, DAN family BMP antagonist)
- DDR2 (discoidin domain receptor tyrosine kinase 2)
- CALD1 (caldesmon 1)
- VCAN (versican)
- TPM1 (tropomyosin 1)
- RPS21 (ribosomal protein S21)
- COL3A1 (collagen type III alpha 1 chain)
- S100A9 (S100 calcium binding protein A9)
- CALM1 (calmodulin 1)
- MARCKS (myristoylated alanine rich protein kinase C substrate)
- ROBO2 (roundabout guidance receptor 2)
- RPL23 (ribosomal protein L23)
- TTC23L (tetratricopeptide repeat domain 23 like)
- MMP14 (matrix metallopeptidase 14)
- RPS29 (ribosomal protein S29)
- RPL36A (ribosomal protein L36a)
- TIMP3 (TIMP metallopeptidase inhibitor 3)
- GNAS (GNAS complex locus)
- UBB (ubiquitin B)
- TPM4 (tropomyosin 4)
- UBE2E2 (ubiquitin conjugating enzyme E2 E2)
- EFCAB13 (EF-hand calcium binding domain 13)
- RPL36 (ribosomal protein L36)
- RPL13A (ribosomal protein L13a)
- COL1A2 (collagen type I alpha 2 chain)
- FKBP10 (FKBP prolyl isomerase 10)
